BRD-K03063480_PF-477736_HS578T_24_h_1.11_um
Homo sapiens, Harmonizome dataset LINCS L1000 CMAP Signatures of Differentially Expressed Genes for Small Molecules

Set type: small molecule perturbation
Association: gene-small molecule associations by differential expression of gene following small molecule perturbation
Measurement: gene expression by L1000 assay

Increased expression (54):
1060P11.3, ABCA8, ADA, ADIRF, AQP3, BHLHE41, CEBPD, CFD, CHI3L1, CST3, CSTA, CYBRD1, DCN, DEFB1, DSP, F13A1, F2RL1, G0S2, GPX3, GRN, GSN, H1-2, H2AC6, HBB, HSD17B11,
IFI27, ISG15, ITGB4, JUP, KRT6A, LCN2, NDRG1, NUPR1, PAN2, PILRB, RRAGD, S100A8, S100A9, SCGB1D2, SCGB2A2, SELENOP, SERPINF1, SFN, SLC1A1, SPRR1A, SPRR1B, TENT5A, TPBG, TRIM29, TYROBP,
VPS28, WASHC4, XIST, ZNF91

Decreased expression (26):
- ALDH1A1 (aldehyde dehydrogenase 1 family member A1)
- C2CD5 (C2 calcium dependent domain containing 5)
- CCNA2 (cyclin A2)
- CDK1 (cyclin dependent kinase 1)
- CHEK2 (checkpoint kinase 2)
- CXCL9 (C-X-C motif chemokine ligand 9)
- DTL (denticleless E3 ubiquitin protein ligase adapter)
- FABP7 (fatty acid binding protein 7)
- FGG (fibrinogen gamma chain)
- FOSL1 (FOS like 1, AP-1 transcription factor subunit)
- FOXM1 (forkhead box M1)
- KCNK3 (potassium two pore domain channel subfamily K member 3)
- MAFF (MAF bZIP transcription factor F)
- MELK (maternal embryonic leucine zipper kinase)
- MET (MET proto-oncogene, receptor tyrosine kinase)
- MID1 (midline 1)
- MYO10 (myosin X)
- NET1 (neuroepithelial cell transforming 1)
- RFC2 (replication factor C subunit 2)
- RRM2 (ribonucleotide reductase regulatory subunit M2)
- SERPINB9 (serpin family B member 9)
- TOP2A (DNA topoisomerase II alpha)
- TYMS (thymidylate synthetase)
- UBE2C (ubiquitin conjugating enzyme E2 C)
- ZDHHC6 (zDHHC palmitoyltransferase 6)
- ZWINT (ZW10 interacting kinetochore protein)
